Set: ST-4070043
Species: Homo sapiens
Database: Enrichr library LINCS L1000 Chem Pert Consensus Sigs
Set type: genes differentially expressed after treatment with a drug or compound
Resource: https://maayanlab.cloud/sigcom-lincs/#/Download

Up-regulated or higher (241):
ACTN1 ADD3 AFP AK4 AKAP1 AKIRIN1 AKR1B10 ALB ALCAM ALDH4A1 ALDOB ANXA10 APOBEC3A APOH AQP3 ARG1 ARHGEF18 ARPC3 ATP6V0E2 ATP6V1D BAZ1A BBOX1 BBX BCL2A1 BHLHE41
BHMT BPHL BPI BUB3 CALY CAP2 CAPN3 CASP10 CD1E CD74 CDH2 CFDP1 CFI CGRRF1 CLC CLEC5A CLTB CNN1 COG7 CRABP1 CRYAA CSRP1 CTSE CTSH CX3CR1
CXCL1 CXCL14 CXCL3 CXCL5 DCAF7 DEFA4 DHRS9 DIO1 DIPK1A DNAJB4 DPYS DUOX2 DYNLL1 EFCAB14 EGR3 EIF3E EIF4A3 EIF5A EIF5B EOGT EVI2A FABP7 FAM120A FBXL12 FERMT2
FGF1 FKBP5 FLI1 FUT3 FYB1 G3BP1 GABRB1 GABRP GASK1B GLG1 GNG5 GPR88 HGD HNMT HPD IFRD2 IGLL1 IGSF1 IL33 IL6R IPO13 ITGAE KCNJ15 KCNMB1 KIF1A
KRT15 KRT17 KRT5 KYNU LDB3 LEPROT LGALS3BP LRRC8D LRRFIP1 LTF MAFB MAGT1 MCOLN1 METRN MIA MICALL1 MMP7 MMP8 MMRN1 MSMB MX2 MYBPC1 MYH10 NEFM NFIC
NMB NPC2 NPL NR1H2 NRGN NRIP3 NTRK2 NUCKS1 ORC1 OSBPL11 OXA1L OXLD1 PABPC3 PAH PC PCOLCE2 PCSK1N PCYOX1 PEBP1 PLEKHA1 PLG PLIN3 PLK1 PLP1 PMEPA1
POLD1 PPBP PPIG PPP1R1A PPT1 PRAME PRKCA PRUNE1 PSCA PTGER2 PTPRK PTX3 PUF60 RAC2 RAMP1 RBP4 RCAN1 RFNG RGS10 RGS4 RIPOR2 RNASE2 RNASE3 RPA2 S100A12
S100A2 S100B SALL1 SCG2 SCN3A SCUBE2 SDC2 SEC62 SERPINA3 SERPINB2 SFRP1 SHB SHMT1 SIGMAR1 SLC2A10 SLC2A5 SLC38A10 SLC39A14 SLC47A1 SLC6A14 SMARCD2 SMC1A SNRPD3 SNTB2 SOBP
SORD SPARC SPHK1 SPINK1 SPOCK1 SRPX2 SYNM TACC1 TAOK3 TATDN2 TBL1X TCEAL2 TCN1 TF TFF2 TFPI TGFBR3 THBS1 THEM6 THOC2 TICAM1 TLR4 TM4SF5 TNC TNFRSF12A
TOP2A TREM1 TRPS1 TXNDC9 UGT2B28 UROD USP7 VCL VPS35 VTCN1 ZBTB16 ZC3H3 ZIC1 ZNF281 ZNF512B ZNF654

Down-regulated or lower (244):
ABCG1 ACSL5 ADARB1 ADGRF5 ADGRG2 ADIRF AGR2 ANKRD28 ARHGAP25 ASAP2 ASS1 ASXL2 ATP9A AUTS2 BASP1 BCL2L1 BSG BTG2 CA2 CACNA2D2 CAPG CCL5 CCND2 CCNG2 CD55
CDH5 CDK6 CDK8 CDKN1A CELF2 CFB CHI3L1 CITED2 CLDN4 COL15A1 COL6A2 COMT CREBZF CSNK1E CTNND1 CTSC CXCL10 CXCL13 DCN DDIT4 DKK3 DNAJA3 DSP DUSP1 DUSP10
DUSP11 DUSP5 ECI1 ELN EMP2 EPB41L4B EPHB2 ETS2 EXPH5 EZR FBN2 FBXO21 FEZ1 FGFR1 FGFR3 FOXF1 FPGS FSCN1 FXR1 FXYD3 FXYD6 GJA1 GLO1 GNAI1 GOLM1
GPATCH8 GPHN GRB7 GSE1 HERPUD1 HMGCS2 ID1 IER2 IFI30 IFITM1 IGFBP2 IL2RB IL32 IRF8 IRS2 ITFG1 ITGA6 ITPR3 JAM3 JCHAIN JUNB KCNJ2 KCTD5 KPNA4 KRT18
KRT19 KRT8 LAMP3 LAP3 LAPTM4B LGALS1 LIMA1 LRRC15 LYPD3 LYZ MAP7 MED13L MET MID1 MMP12 MMP9 MRPS2 MT1M MTERF3 MYO1D NCOA1 NEO1 NLRP2 NPTX2 NR2F1
NR4A2 NUPR1 ODC1 OPA1 PAFAH1B1 PARL PCK1 PCMTD2 PCSK6 PDGFC PERP PFDN4 PFKM PGGHG PHLDA1 PITPNC1 PKP2 PLBD1 PLEK PLEK2 PLSCR4 PMM2 PON2 POSTN PPM1B
PPP1CB PRELID3B PRKCZ PSMD2 PSMD3 PTCH1 PTGIS PTGS2 PTPRD RAB38 RAB8A RAB9A RALGDS RALGPS1 RARRES2 RBP1 RCAN2 REEP1 RGS1 RGS2 RHOB RNH1 RPL39L RTF1 RTL8C
S100A8 S100P SCD SDS SEMA3C SERPING1 SERTAD2 SFN SGK1 SH3BP4 SIAH2 SIK1 SLC20A1 SLC25A14 SLC2A3 SLC30A1 SLC39A8 SLCO4A1 SMYD2 SNED1 SPATS2L SPINT2 SPON1 SPRED2 SPRY1
SPRY2 SPRY4 SRGN SRRM2 SST ST6GAL1 STK10 TAP1 TBL1XR1 TCF4 TCIM TFAP2A TFPI2 TFRC TGIF1 TGM2 TMC5 TMEM41B TMEM97 TMSB15A TNFAIP1 TNFAIP3 TNFSF9 TNNT1 TOX3
TPD52 TPSAB1 TPSB2 TRAM1 TRIB3 TSC22D1 TSPAN12 TSPAN13 TYROBP UGCG VAMP3 VDAC1 VWF WSB1 ZBTB20 ZFPM2 ZG16 ZNF586 ZNF711
